Organism: Homo sapiens
Source: Harmonizome dataset Tahoe Therapeutics Tahoe 100M Perturbation Atlas
Set type: drug perturbation
Association: gene-drug perturbation associations by differential expression of gene following drug perturbation
Measurement: gene expression by RNA-seq

Increased expression (100):
- FN1 (fibronectin 1)
- LSAMP (limbic system associated membrane protein)
- FMN1 (formin 1)
- MSI2 (musashi RNA binding protein 2)
- AGAP1 (ArfGAP with GTPase domain, ankyrin repeat and PH domain 1)
- SREBF2 (sterol regulatory element binding transcription factor 2)
- NLGN1 (neuroligin 1)
- PRELID2 (PRELI domain containing 2)
- SEPTIN9 (septin 9)
- GBE1 (1,4-alpha-glucan branching enzyme 1)
- SLC39A11 (solute carrier family 39 member 11)
- IGFBP3 (insulin like growth factor binding protein 3)
- CHST11 (carbohydrate sulfotransferase 11)
- FLNA (filamin A)
- NRG3 (neuregulin 3)
- FMNL2 (formin like 2)
- LINGO2 (leucine rich repeat and Ig domain containing 2)
- CTTN (cortactin)
- CLIP4 (CAP-Gly domain containing linker protein family member 4)
- SMYD3 (SET and MYND domain containing 3)
- CNIH3 (cornichon family AMPA receptor auxiliary protein 3)
- PLEC (plectin)
- PTPRM (protein tyrosine phosphatase receptor type M)
- RERE (arginine-glutamic acid dipeptide repeats)
- AKT3 (AKT serine/threonine kinase 3)
- IGF1R (insulin like growth factor 1 receptor)
- EIF4H (eukaryotic translation initiation factor 4H)
- PDIA3 (protein disulfide isomerase family A member 3)
- JMJD1C (jumonji domain containing 1C)
- NOTCH2 (notch receptor 2)
- CANX (calnexin)
- PTK2 (protein tyrosine kinase 2)
- PPFIA1 (PPFI scaffold protein A1)
- PABPC1 (poly(A) binding protein cytoplasmic 1)
- KAZN (kazrin, periplakin interacting protein)
- SERPINE2 (serpin family E member 2)
- FYN (FYN proto-oncogene, Src family tyrosine kinase)
- CDH13 (cadherin 13)
- MMP12 (matrix metallopeptidase 12)
- RAD51B (RAD51 paralog B)
- HERC4 (HECT and RLD domain containing E3 ubiquitin protein ligase 4)
- ANKRD17 (ankyrin repeat domain 17)
- TMTC2 (transmembrane O-mannosyltransferase targeting cadherins 2)
- CEP250 (centrosomal protein 250)
- CTBP2 (C-terminal binding protein 2)
- MAML3 (mastermind like transcriptional coactivator 3)
- MDGA2 (MAM domain containing glycosylphosphatidylinositol anchor 2)
- ABTB2 (ankyrin repeat and BTB domain containing 2)
- DLGAP1 (DLG associated protein 1)
- SEC31A (SEC31 homolog A, COPII component)
- BIRC6 (baculoviral IAP repeat containing 6)
- ANKRD11 (ankyrin repeat domain 11)
- TNNC1 (troponin C1, slow skeletal and cardiac type)
- TAS2R14 (taste 2 receptor member 14)
- BNIP3L (BCL2 interacting protein 3 like)
- PTPRG (protein tyrosine phosphatase receptor type G)
- NBAS (NBAS subunit of NRZ tethering complex)
- PFKFB4 (6-phosphofructo-2-kinase/fructose-2,6-biphosphatase 4)
- CLTC (clathrin heavy chain)
- AFF1 (ALF transcription elongation factor 1)
- AFF4 (ALF transcription elongation factor 4)
- PCBP2 (poly(rC) binding protein 2)
- HELZ (helicase with zinc finger)
- CAMTA1 (calmodulin binding transcription activator 1)
- RBMS3 (RNA binding motif single stranded interacting protein 3)
- HUWE1 (HECT, UBA and WWE domain containing E3 ubiquitin protein ligase 1)
- FHIT (fragile histidine triad diadenosine triphosphatase)
- CDK13 (cyclin dependent kinase 13)
- RPL3 (ribosomal protein L3)
- EHBP1 (EH domain binding protein 1)
- NUFIP2 (nuclear FMR1 interacting protein 2)
- TRA2A (transformer 2 alpha homolog)
- SPTBN1 (spectrin beta, non-erythrocytic 1)
- ASCC3 (activating signal cointegrator 1 complex subunit 3)
- LRMDA (leucine rich melanocyte differentiation associated)
- CADM1 (cell adhesion molecule 1)
- KMT2C (lysine methyltransferase 2C)
- PRKAR1A (protein kinase cAMP-dependent type I regulatory subunit alpha)
- USP34 (ubiquitin specific peptidase 34)
- TMEM51 (transmembrane protein 51)
- RSRP1 (arginine and serine rich protein 1)
- YEATS2 (YEATS domain containing 2)
- STAG2 (STAG2 cohesin complex component)
- PEX5L (peroxisomal biogenesis factor 5 like)
- TNIK (TRAF2 and NCK interacting kinase)
- SMARCC1 (SWI/SNF related BAF chromatin remodeling complex subunit C1)
- EP300 (EP300 lysine acetyltransferase)
- DYNC1H1 (dynein cytoplasmic 1 heavy chain 1)
- ATXN2 (ataxin 2)
- CHD1 (chromodomain helicase DNA binding protein 1)
- ITGB3 (integrin subunit beta 3)
- PIK3C3 (phosphatidylinositol 3-kinase catalytic subunit type 3)
- SF3B1 (splicing factor 3b subunit 1)
- CTSD (cathepsin D)
- TAF15 (TATA-box binding protein associated factor 15)
- ZFAND3 (zinc finger AN1-type containing 3)
- OGT (O-linked N-acetylglucosamine (GlcNAc) transferase)
- TRIP12 (thyroid hormone receptor interactor 12)
- CYTH3 (cytohesin 3)
- PMEL (premelanosome protein)

Decreased expression (100):
MT2A, TMSB10, GAPDH, RPLP1, ICAM1, POTEF, RPS6, ANKRD1, LDHA, RPS3, B2M, RPL23, FTL, XRCC6, MT1X, S100A9, RPLP2, RPL37A, VIM, RPS21, RPL12, RPL32, TXNRD1, CCNL1, CBX3,
CXCL8, HSP90AA1, TFPI2, PNRC1, KLF6, RPL19, MATR3, RPS27, CALM2, RPL36, RPL13A, CD44, VEGFA, RPS27A, MYL12B, RPS13, DDX17, RPL18, RPS12, TAF1D, UBE2D3, TENM1, RPS19, FNDC3B, HSP90B1,
RPL36A, RPL31, IMMP2L, NPM1, EIF4G1, TOR1AIP2, HLA-B, GPX4, ATF4, RHOA, RPS8, S100A6, GULP1, RPL35, SKP1, ENAH, OAZ1, RASAL2, MACROD2, GRAMD1B, NKTR, DUSP6, KHDRBS3, RPL17-C18orf32, SERF2,
RPLP0, WWTR1, RPL37, S100A11, RPL4, RPL27A, HNRNPA1, RPL34, RPS23, RPS5, ASTN2, SMC5, YBX3, LAMTOR5, RPL26, CALM1, RPL38, PTTG1, CHCHD2, NDUFA1, PGK1, RPL35A, FBXL17, ATP6V0E1, GARS1

Set: Berbamine (dihydrochloride)_SK-MEL-2
Berbamine (dihydrochloride) perturbation in SK-MEL-2 cell line (Tahoe Therapeutics)
